letrozole homo sapiens gpl96 gds3116 chdir
Homo sapiens, Enrichr library Drug Perturbations from GEO 2014

Study: GDS3116
Set type: genes differentially expressed after treatment with a drug or compound
Resource: http://www.ncbi.nlm.nih.gov/geo/

Up-regulated or higher (94):
- A2M (alpha-2-macroglobulin)
- ACTB (actin beta)
- AKR1C1 (aldo-keto reductase family 1 member C1)
- AKR1C2 (aldo-keto reductase family 1 member C2)
- ALDH2 (aldehyde dehydrogenase 2 family member)
- AQP3 (aquaporin 3 (Gill blood group))
- ARHGDIB (Rho GDP dissociation inhibitor beta)
- ARMCX6 (armadillo repeat containing X-linked 6)
- BEX3 (brain expressed X-linked 3)
- BGN (biglycan)
- C1S (complement C1s)
- C3 (complement C3)
- CAV1 (caveolin 1)
- CD24 (CD24 molecule)
- CD36 (CD36 molecule (CD36 blood group))
- CD63 (CD63 molecule)
- CFD (complement factor D)
- CLU (clusterin)
- COL1A1 (collagen type I alpha 1 chain)
- COL1A2 (collagen type I alpha 2 chain)
- COL6A2 (collagen type VI alpha 2 chain)
- COX7B (cytochrome c oxidase subunit 7B)
- COX7C (cytochrome c oxidase subunit 7C)
- CPB1 (carboxypeptidase B1)
- CTSK (cathepsin K)
- CYB5A (cytochrome b5 type A)
- DBI (diazepam binding inhibitor, acyl-CoA binding protein)
- DCN (decorin)
- DPT (dermatopontin)
- EEF1G (eukaryotic translation elongation factor 1 gamma)
- FABP4 (fatty acid binding protein 4)
- FHL1 (four and a half LIM domains 1)
- FSTL1 (follistatin like 1)
- FTL (ferritin light chain)
- GPNMB (glycoprotein nmb)
- GSN (gelsolin)
- H3P6 (H3 histone pseudogene 6)
- HBA2 (hemoglobin subunit alpha 2)
- HBB (hemoglobin subunit beta)
- HEBP1 (heme binding protein 1)
- HLA-DRB1 (major histocompatibility complex, class II, DR beta 1)
- HLA-DRB5 (major histocompatibility complex, class II, DR beta 5)
- HSPA1A (heat shock protein family A (Hsp70) member 1A)
- HTRA1 (HtrA serine peptidase 1)
- HUWE1 (HECT, UBA and WWE domain containing E3 ubiquitin protein ligase 1)
- IDH1 (isocitrate dehydrogenase (NADP(+)) 1)
- IGFBP7 (insulin like growth factor binding protein 7)
- IGHA2 (immunoglobulin heavy constant alpha 2 (A2m marker))
- LAMP1 (lysosome associated membrane protein 1)
- LIPA (lipase A, lysosomal acid type)
- LPL (lipoprotein lipase)
- LTF (lactotransferrin)
- MAGED1 (MAGE family member D1)
- MGP (matrix Gla protein)
- MLPH (melanophilin)
- MMP2 (matrix metallopeptidase 2)
- NDUFA1 (NADH:ubiquinone oxidoreductase subunit A1)
- NPC2 (NPC intracellular cholesterol transporter 2)
- NQO1 (NAD(P)H quinone dehydrogenase 1)
- PECAM1 (platelet and endothelial cell adhesion molecule 1)
- PRDX6 (peroxiredoxin 6)
- PRKACB (protein kinase cAMP-activated catalytic subunit beta)
- PSAP (prosaposin)
- RPL13 (ribosomal protein L13)
- RPL13A (ribosomal protein L13a)
- RPL34 (ribosomal protein L34)
- RPL35A (ribosomal protein L35a)
- RPL38 (ribosomal protein L38)
- RPS10 (ribosomal protein S10)
- RPS12 (ribosomal protein S12)
- RPS18 (ribosomal protein S18)
- RPS3A (ribosomal protein S3A)
- S100A6 (S100 calcium binding protein A6)
- S100P (S100 calcium binding protein P)
- SAA2 (serum amyloid A2)
- SCGB1D2 (secretoglobin family 1D member 2)
- SCGB2A2 (secretoglobin family 2A member 2)
- SDCBP (syndecan binding protein)
- SELENOP (selenoprotein P)
- SERPINF1 (serpin family F member 1)
- SFRP4 (secreted frizzled related protein 4)
- SPARC (secreted protein acidic and cysteine rich)
- SPARCL1 (SPARC like 1)
- TACSTD2 (tumor associated calcium signal transducer 2)
- TBC1D9 (TBC1 domain family member 9)
- TCEAL4 (transcription elongation factor A like 4)
- TGFBR2 (transforming growth factor beta receptor 2)
- TM4SF1 (transmembrane 4 L six family member 1)
- TNFSF10 (TNF superfamily member 10)
- TPT1 (tumor protein, translationally-controlled 1)
- TXNIP (thioredoxin interacting protein)
- UCP2 (uncoupling protein 2)
- UGT2B28 (UDP glucuronosyltransferase family 2 member B28)
- VIM (vimentin)
